# RET_druginhibition_184_GSE49414

Organism: Homo sapiens
Source: Enrichr library Kinase Perturbations from GEO
Set type: genes differentially expressed after knockdown, knockout, mutation or overexpression of the named gene
Resource: http://www.ncbi.nlm.nih.gov/geo/

Up-regulated or higher (300):
ABCC5, ACAN, ADAP2, ADARB1, ADCY1, ALDH6A1, ALOX5AP, AMN1, ANAPC16, ANG, ANKRD10, ANKRD13C-DT, ANOS1, ANTKMT, ARHGEF3, ASB1, ASB8, ASTN2, ATF3, ATOSA, ATP6V0E2, AURKB, BCDIN3D, BDNF, BLVRA,
BMP4, BPGM, C1orf74, C8orf76, C9orf152, CCDC121, CCDC71, CCL25, CCN2, CD14, CD247, CD72, CDADC1, CDCA5, CDKN2B, CDR2L, CDS1, CDT1, CERS2, CHCHD7, CHMP1B, CHMP2A, CISD2, CKS2, CLDN15,
CLEC3B, CLEC4A, CLK2P1, CLK4, CMTM4, CNEP1R1, CNPY4, COL6A2, COPS8, CPLX4, CSRNP2, CYP39A1, DAAM1, DCLK1, DCXR, DDX59, DEFB131A, DIDO1, DNAI7, DNAJB1, DNAJB2, EID2, ERBB3, ERMAP, ERP44,
ERVK3-1, FBXL14, FBXL5, FBXO15, FCGBP, FHIP2A, FILIP1L, FRS3, FSCN1, FTH1, FUCA1, GABARAP, GARRE1, GFRAL, GNG7, GOLPH3L, GPBAR1, GPR83, GSDMA, H1-2, H2AC8, H2BC12, H2BC5, H3-3B, HES4,
HES6, HIC2, HIRIP3, HPS5, HRG, ID1, IFT20, IFT43, INKA2, IP6K1, IQUB, IRAK3, IRF7, IST1, ITGB7, ITPKA, KCNA2, KCNH7, KLC3, KLHL12, KLHL14, LARP1B, LCE6A, LCMT1, LDAF1,
LEFTY1, LEPR, LETMD1, LGALS4, LINC00324, LOC100506136, LOC340107, LOC389834, LRRC20, LSM2, LTA, MAGEE1, MAPKAPK5-AS1, MCM3AP, MED19, MEF2D, METTL23, MFGE8, MICA, MND1, MOB3C, MPPE1, MRI1, MRPL32, MRPS33,
MRRF, MSC, MTRES1, MUC20, MXD4, MYLIP, NAP1L3, NAXE, NEUROD6, NHERF1, NMRK1, NOP53, NPRL2, NRBP2, OR11A1, OSBPL1A, PAX3, PCDH15, PCSK5, PDE6B, PDE7B, PDGFA, PDLIM1, PGAP4, PHF21A,
PIN4, PIWIL4, PLEKHM3, PLGLB1, PLPP5, PLPP6, PODXL, POLR3GL, PPIL3, PRADC1, PREPL, PRG2, PRKD2, PRR14, PRSS56, PSPN, RAB35, RAB40C, RABL2B, RALA, RASGRF1, RCBTB2, RECK, REPS2, RMC1,
RND1, RNF135, RNF144A, RNF146, RNF213, RPL10, RPL13A, RPP25L, RPS11, RPS5, RTN3, SAP18, SAT1, SAYSD1, SBK1, SDC2, SDF2, SDHAF1, SDHAF4, SDK2, SELENOK, SELENOT, SELENOW, SEMA6A, SERGEF,
SESN1, SGCB, SIPA1L2, SLC12A4, SLC22A6, SLC25A1, SLC25A4, SLC25A42, SLC2A3, SNN, SNRK, SNX11, SORBS1, SORBS2, SPOPL, SPTSSA, SS18L1, STAU2, STK38L, STX3, STXBP1, TAF12, TBC1D16, TBX18, TCEA2,
TENT5C, THAP2, THEM6, TIMM22, TINF2, TLCD3B, TLR5, TMEM191A, TMEM35B, TMEM41B, TMEM42, TMEM9, TMUB2, TOM1, TOR1B, TOR2A, TP53I3, TP53INP1, TRIM37, TRIM68, TRIM69, TRPT1, TSEN34, TST, TTC36,
TTC8, UBA52, UBE2L3, ULK1, VASN, VGF, VN1R10P, VSIR, VWDE, WASHC3, WBP2, XPC, YBEY, YPEL1, ZBED11, ZC3H3, ZCCHC12, ZNF189, ZNF197, ZNF362, ZNF404, ZNF425, ZNF512, ZNHIT3, ZSCAN22

Down-regulated or lower (300):
ACOX2, ADAMTS1, ADAMTS6, ADAMTSL3, ADGRG1, ADRB2, ADSL, AK2, ALDH18A1, ALG8, ALG9, ALKBH8, ANK2, APOA2, ARHGAP11A, ARHGDIB, ASAP2, ASPSCR1, ATP2A2, AUH, BAIAP2L1, BCAT1, BEGAIN, BEND3, BEX1,
BLNK, BMAL2, BUB3, BZW2, C1D, C1QBP, CACNB1, CAV1, CBS, CC2D2A, CCL2, CCNA1, CCNB2, CD83, CDKL5, CGB1, CHCHD2, CHN1, CHRNE, CILK1, CLCN7, CLRN1, COL8A1, COPA, COQ3,
CTPS1, CUL4A, CYB5B, CYP1B1, DAP3, DARS2, DBNL, DCBLD2, DCUN1D5, DDX3X, DDX42, DESI1, DNAH5, DOCK5, E2F4, E2F7, ECHS1, EFHD2, EIF2S3, EIF3B, EIF3IP1, EIF4G1, EMC1, EMG1, EMP1,
ENTREP3, ERICH1, ERLIN1, ETS1, EVL, EXO1, EXOSC5, F2RL2, FAM131C, FAM171A1, FAM41C, FASN, FBN2, FIRRM, FNBP1, FOXF2, FSD1, GCNT3, GMFG, GNB1, GPD1L, GTPBP8, HCFC1, HDGF, HERC5,
HHIPL2, HIPK2, HMGA2, HNMT, HNRNPD, HOMER3, HRCT1, HSD11B1, HSPB2, IFI44L, IFT54, IGF2BP3, IGFBP5, IL13RA1, IL17RC, IMPDH1, INTS4, IRAK1BP1, ITGB5, ITPR3, KAZN, KCNH2, KCNMA1, KRTAP10-9, KRTAP2-3,
LAMA2, LAP3, LAS1L, LDLR, LEPROT, LETM2, LIG3, LMO2, LPXN, LRRN4, LSM14B, LUC7L2, MAGI3, MANSC1, MAPK9, MAPKAPK5, MARS1, MELTF, MFSD1, MIOS, MIS18A, MLPH, MRPS15, MRTO4, MSRA,
MTFP1, MTR, MYLK, NARS1, NAV2, NCEH1, NFE2L3, NLRP3, NME1, NOL7, NRP1, NTNG1, NUP205, NYX, OAF, ODC1, OR5L2, OTUB2, PARVA, PARVB, PBRM1, PCCB, PCOTH, PDPN, PHC1,
PI4KA, PLAU, POLR3B, POP1, PRDX1, PRKCE, PRKG1, PRORP, PRPF38B, PRPF8, PRSS23, PSMB7, PSPH, PTGFR, PTPN14, PTPRB, PTPRE, PXDNL, QDPR, QTRT1, QTRT2, RABL6, RAC2, RAP1B, RARA,
RASGRF2, RCAN3, REG3G, RGCC, RHBDF2, RHOQ, RIMS2, RNLS, RPGR, RPL26L1, RPL29, RPP40, RRM1, RRN3, RRP12, RSL1D1, RSU1, SCN9A, SCRN1, SEMA3A, SEMA6B, SERPINB7, SERPINF1, SFMBT1, SFXN2,
SH3KBP1, SKIC8, SLC11A2, SLC35E3, SLC35F3, SLC39A4, SLC43A3, SLC6A15, SLC7A2, SLC7A5, SLC7A6, SMAD2, SMAGP, SNORA25, SNORD54, SOX7, SP140, SPCS1, SSRP1, SSX7, STEAP3, STX17, STX2, SVIL, SYNCRIP,
SYTL3, TBC1D19, TERC, TEX10, TGFBR2, TGM2, TH, TIMM23, TM4SF18, TM4SF19, TMEM145, TMEM14B, TMEM268, TMEM51, TNFRSF21, TNFSF12, TOMM40, TPK1, TPX2, TRIM55, TRIO, TSLIG1, TSPAN18, TXNRD2, UBASH3B,
UBE3A, UBE3C, UBR2, UQCRC2, VCAM1, VWA8, WDFY2, WDR48, WDR88, WNT5B, WWTR1, XPO4, XPO5, ZC3HAV1, ZCCHC7, ZDHHC2, ZHX1, ZMAT2, ZMYND11, ZNF114, ZNF280D, ZNF37A, ZNF586, ZNHIT6, ZNRF3

Study: GSE49414
